Organism: Mus musculus
Source: Enrichr library RNAseq Automatic GEO Signatures Mouse
Set type: genes differentially expressed between conditions of a GEO RNA-seq study

Up-regulated or higher (250):
Qsox1, Cdk16, Cavin3, Podnl1, Reep5, Abcd3, H2-Q4, 9930111J21Rik2, Unc13d, H2-Q7, Rassf3, Cyp51, Rassf8, Zfc3h1, Tpi1, Cd47, Mtus1, Suv39h1, Afap1l2, Aldoa, Stat2, S100a16, Fuca2, Arsa, Apol9a,
H2-T22, As3mt, Slc48a1, Isg15, Dennd2b, Speg, Pfkl, Ankhd1, Cdc20, Slc26a2, Pgd, Pde7a, Cd81, Tgm2, Thsd4, Tlr3, Phf11d, Pcolce, Tap2, Tprn, Cenpe, Hspa8, Stat5a, Papss1, Prom2,
Ifih1, Elp2, Lamp2, Ostm1, Parp10, Hdac6, Nt5c2, Dlgap5, Col4a5, Slc27a1, Frrs1, Mknk2, Gas2l3, Psmb8, Tspan5, Pmp22, Clmn, C3, Sec24b, Dnttip2, Apol9b, Cdc40, Actg1, Nhsl1, Dcp2,
Gns, Ckap4, Gsn, Foxo3, Kdm6a, Rsrp1, Ldha, Tapbp, Sting1, St3gal5, Scn3a, G6pdx, Ca5b, Loxl4, Cp, Manba, Agl, Perp, Aqp5, Tnfaip3, Mapk13, Cip2a, Sh3d19, Kctd12b, Ctdsp2,
Hadh, Ctnna1, Gstm2, Coxfa4l3, Uap1l1, Timp2, Emp2, Fdps, Ly6e, Phf10, C1ra, Cadps2, Mdh1, Gm2a, Loxl3, Misp, Tns1, Ifi44, Psma5, Arhgap12, Aldh1l2, Maged1, Psme2, Rorc, Htatip2,
Clu, Lrp1, B2m, Atp6ap2, Calr4, Fdft1, Racgap1, Uba1, Neu1, Tshz1, Sorbs3, Kcnab2, Rtp4, Hspa1b, Thbs1, Mylk, Apol7a, Cnn2, Spp1, Atp5pb, Irf1, Asap1, Tacstd2, Tnfrsf1b, Psme1,
Ahcyl1, Gpsm2, Ddx60, Pdgfc, Sp140, Nars1, Psrc1, Coro2a, Fgfr2, Zc2hc1a, Dhrs9, Ifit2, Sars1, Prkcd, Mxra8, Prss23, H2-T23, Ogn, C1s1, Synpo, Ctsd, Itgb2, H2az1, Wdr77, Iqsec1,
Gm9732, Psap, Gm15459, Lgals9, GM10040, Slc24a3, Nras, Usp14, AIM1, Mov10, Sqle, Plekhh2, Srebf2, Grn, Tesl1, Fads2, Usp9x, Bst2, Mttp, Lipg, Tap1, Bhlhe40, Chchd10, Pcsk6, Cul2,
H2-K1, Cxxc5, Impact, Lgals3bp, Med14, Ntn1, Cul4b, Agrn, Mtss2, Col6a1, Ca13, Ift57, Gba1, Xdh, Sord, Dcbld1, Ptpn6, Rab11b, LHFP, Ftl1, Arfgef3, Igfbp7, Aldh2, Cdon, Arhgef17, Sh2d4a,
Syt13, Sp100, Fgfbp1, Tmem176b, Postn, Acox2, Ppp3ca, Dzip3, Ca9, Lmo7, Fbxo31, Cd109, Gcat, Slc4a4, Gclm, Rhoq, Scd2, Jade1, Cpq, Fbxo5, Enpp5, Glmp, Hspa9, Tpcn1

Down-regulated or lower (250):
Abcb1b, Acap1, Adam19, Adgrg6, Adgrl1, Adora1, Afap1, Ahnak, Ahnak2, Akap12, Alcam, Aldh7a1, Antxr2, Ap1m2, Apln, Arhgap31, Arl4c, Arl6ip5, Asap2, Atg3, Atp1b1, BC005561, Bdp1, Bmp7, Btg3,
Cachd1, Camsap2, Cav1, Cbl, Ccdc88c, Cct8, Cdk18, Cep126, Cep170, Cflar, Clasp2, Cnih4, Cobl, Col4a1, Col7a1, Coq10b, Cplx2, Cpne1, Cryzl1, Csgalnact1, Csnk1e, Csrp1, Ctsh, Ctxn1, Cxadr,
D16Ertd472e, Dach1, Dapk1, Dbndd2, Decr1, Dlc1, Dmd, Dmtn, Dock4, Dse, Dsp, Dusp5, Dusp7, Efnb2, Enah, Epdr1, Etv4, F2r, Fam110c, Fam167a, Fam171a1, Fam3c, Fbln2, Fkbp1a, Flnb,
Flnc, Flt1, Fosl1, Frmd4a, Gcnt2, Rgs16, Ghr, Glce, Glipr2, Glul, Gnb4, Gng11, Greb1l, Gtpbp4, Has2, Heatr1, Hectd2, Hes1, Hexa, Hhip, Hip1, Hmga1, Hmga1b, Hmgn1, Hoxa3,
Hoxa5, Htr5b, Igf2r, Il1a, Il1r1, Il1rap, Irs2, Itga2, Itpripl2, Ivns1abp, Jag1, Kcnk2, Rbp2, Klf6, Klf7, Kpna1, Lad1, Lamb1, Lancl3, Lgals8, Lrp12, Lrrfip1, Lrrk2, Mal, Mal2,
Mapk6, Mdm4, Mfhas1, Micall1, Mmd, Mmp9, Mtr, Myo1b, Nadk, Nbeal2, Ncs1, Nectin3, Niban1, Nkain1, Nlrc3, Nmt2, Nol8, Nr1d1, Nrp1, Nvl, P3h2, Pacc1, Parvb, Pdlim2, Pitrm1,
Plau, Plcxd2, Plxna4, Pmepa1, Pogk, Poglut2, Polr2h, Ppib, Ppp2cb, Prelid3b, Prkar2a, Prkg2, Prkx, Prss12, Prune2, Pter, Ptgs2, Ptpn12, Ptpn13, Ptpn22, Pus7, Pycr2, Qtrt2, Rab25, Rab6b,
Ralgapb, Ralgps2, Rasa3, Rasef, Rbm39, Rbpms, Rims2, Rpl12, Rps6-ps1, Rundc3b, S1pr2, Sccpdh, Sema3e, Serpine2, Setd6, Sgk3, Sh3bgrl2, Sh3bp5, Sh3kbp1, Skap2, Slc12a4, Slc7a6, Son, Sorbs2, Sox12,
Src, St3gal6, St6gal1, Steap2, Stxbp6, Susd1, Synj1, Syt7, Taf1d, Tanc2, Tasor2, Tbc1d9, Tcaf1, Tes, Tgfa, Tgif2, Tiam1, Tiparp, Tiprl, Tlx3, Tmem185b, Tmem63a, Tmem98, Tnc, Tnfaip2,
Tnik, Tnnt2, Lcp1, Traf1, Trim27, Trim44, Ttc3, Uap1, Ube2ql1, Unc13b, Upp1, Usp16, Vat1, Vim, Vldlr, Vopp1, Whrn, Ywhag, Zdhhc8, Zeb2, Zfas1, Zfp518b, Zfp810, Zfp978, Zfp980

Gene list: Breast 4T1 Axitinib Resistance GSE132568 1
Study: GSE132568
